Organism: Rattus norvegicus
Source: Enrichr library DrugMatrix
Set type: genes differentially expressed in rat or human cells and tissues after a compound
Resource: https://ntp.niehs.nih.gov/drugmatrix/

Up-regulated or higher (376):
Pgk1 Akr7a3 Apoe Azgp1 Tmub1 Cxcl2 Mterf4 Creld2 Maml3 Apoa5 RGD1564906 Slc19a2 Pxmp2 Nr1h3 Cyp1a2 Ndufa5 Kdelr2 Rab38 Gda Rdh16 Timm13 Cd63 Rpl35a Tmem97 Gbe1
Stard10 Atp5f1d Dnajc15 Ugt2b15 Ctsh Tbca Slc25a25 C5h1orf50 Nme1 Rack1 Akap4 Nsa2 Psma4 Cyp8b1 Alb Vps25 Timm23 Inpp5b Rps6 C1qa Acsl1 Cd302 Chpt1 Hrk Gadd45gip1
Eif2s2 Gnpnat1 Cuta Rps8 Fcgrt Nr1h4 Idi1 Uqcrc2 Mtdh Lrpprc Polr2g Acaa1b Timcc Pnp Prdx2 Hspb8 St3gal6 Oaf Manf Cyp3a18 Serpina10 Psme1 Msmo1 Nupr1 Gch1
Ppa1 Smim8 Decr1 Pts Mvd Smpd1 Erp29 Khk Cyp3a23-3a1 S100a16 Slc34a2 Luc7l2 Gc Orm1 Pon1 Fam111a Cd14 Fmo1 Hadh Tsku Immt Tmed7 Fasn Mdh2 Atraid
Furin Hspe1 Nit2 Cyp7a1 Dhrs3 Asgr1 Atp5f1a Cdc42 Psmb7 Eci3 Cdc50a Ccl6 Ciao2a Atp5mc1 Lage3 C4bpb Mpst Exosc4 Gclm Fkbp11 Rps3a Rita1 Ethe1 Rps5 Cavin3
Rbis Sult1c2a Xpc Hnrnpm Rdh11 Rps19 Pfdn1 Camk2g Pgrmc2 Papss2 Cyp51 Clk3 Adh1c Gjb1 Lamtor1 Snrnp25 Gabarap Gstt1 Itih3 Tspan12 Uqcc2 Fmo5 Enpep Nt5e Rad23b
Napa Pdia3 Gsta3 P2ry2 Ldha Pmvk Ttc1 Tcp1 LOC120101643 Xpo7 Ptgr1 Scp2 Taf13 Acads Rps10 Mgst1 Churc1 Nme3 Hand1 Grhpr Snrpel1 RGD1565889 Xylb UGT1A6 Slc22a7
Apoc1 Ndufa3 Cyp2a2 Ebpl Upb1 Mst1 Sema6a Ltap1 Hao2 Grpel1 Cideb Rhog Hsbp1 Fbxw5 Rbks Nrep Atp5pb Unc5a Jtb Tmbim6 Ppif Rpl21 Gckr Psmb2 Nedd8
Rps20 Ftcd Urah Cyp4f6 Pdpk1 Papolb Pdk2 Rmi1 Rps11 Pnrc1 Dcxr Alad Tat Psmd6 Cox7b Rnls Cdh17 Rpp14 Ephx1 Fabp1 Id2 Csrp1 Hp Csde1 Babam2
Hsd3b7 Rps17 Cox18 Fah SULT1C1 Bkgd Mmp14 Tsc22d1 Creg1 Acsl3 Pbld1 Fam162a Urod Psma6 Fam32a Psma5 Amacr Nudt7 Gsta2 Selenof Tmed9 Arf5 Vtn G0s2 Tpt1
Gchfr C9 Rbm8a Plpp3 Pfdn5 Mtarc2 Prpsap2 Calm2 Nsdhl Mrpl45 Lamtor2 Sub1 Slc25a10 Galm Stt3b Cox5a Spp2 Clpx Pld2 Prdx1 Rpl32 Crem Atp5po Tmem218 Tob2
Cib2 Acp2 Bckdhb Mrpl18 Csad Pon2 Lgals8 Mxd4 Stbd1 Col18a1 Ssna1 Insig2 RGD1565157 Secisbp2l Dpys Prodh2 Camk2n1 Rpl29 Echdc1 Fads1 Washc3 Selenow Ca5a Apcs Psmc1
Cops9 Ang Ninj1 Slco1a1 Uqcrh Vps29 Atp5f1c Trappc6a Zp3 Copz1 Rpsa Hprt1 F10 Fth1 Fh Mrps7 Otc Ddx6 Wbp1l Mrpl17 Eef2 Sod1 Coq3 Pgcka1 C8b
Atp5mf Acly Sigmar1 Mrpl27 Nme2 Mrpl53 Ndufb11 Srrm2 Gnmt Carhsp1 Lactb2 Swi5 Fhip2a Psmb3 Cxhxorf38 Adipor2 Ndufb8 Wfdc2 G6pc1 Atp2b1 Agt Nfib Sult2a1 Dph3 Araf
Acsm2 Mgmt Mtch2 Rcbtb2 Maob Ei24 Slc22a18 Cisd1 Psma2 Sdc2 Cyp2j3 Ebp Ndufs2 Pck1 Acaa2 Pebp1 Cth LOC302085 Pttg1ip Desi2 Cebpa Ldhal1 Me1 Gk Acadl
Ugp2

Down-regulated or lower (224):
Aadat, Abcb11, Acadm, Acadvl, Acox2, Acsl4, Adora3, Adtrp, Agxt2, Ahcy, Aifm1, Akr1a1, Akr1c14, Akr1d1, Alcam, Aldh3a2, Aldh6a1, Ammecr1l, Anapc2, Anpep, Aox1, Apoa2, Atp5mc3, Baat, Banf1,
Bsg, C13h1orf115, C3, C4bpa, C9h2orf69, Ca3, Capn15, Ccng1, Cd74, Cdh1, Cdo1, Ces1c, Cfi, Chst10, Clk4, Clybl, Cmpk1, Cp, Cpb2, Cpt1a, Cs, Ctsc, Cxcl12, Cxxc5, Cyb5a,
Cycs, Cyp2c11, Cyp2c22, Cyp2c6, Cyp2e1, Dapk1, Ddc, Ddx24, Dgat2, Dhtkd1, Dnase1l3, Dnpep, Dusp2, Ece1, Echdc2, Emc10, Esd, Faap24, Fabp7, Fahd2a, Fbxo9, Fcna, Fgb, Fmo3, Foxa3,
Gars1, Ghdc, Gldc, Glod5, Glyatl2, Hadhb, Herpud1, Hibadh, HIST1H4B, Hmga2, Hnrnpk, Hrg, HSD3B, Hspa5, Hspa8, Ibsp, Icam1, Inhbe, Itih4, Ivd, Katnbl1, Klkb1, Kmo, Kti12, LOC120102456,
Lrp1, Lurap1l, Mag, Mal2, Map2k5, Mbd3, Med1, Mgat3, Mgat4b, Minpp1, Mmp2, Mpnd, Mrfap1, Mrpl15, Mrpl16, Mrps16, Mrps25, Mrps5, Msrb1, Mtarc1, Nipsnap1, Nlgn2, Nptxr, Nudt4, Osgin1,
Pabir1, Pacc1, Papss1, Pcbp1, Pcsk7, Pecr, Pfkfb1, Pgap6, Phb2, Pigr, Pkig, Pklr, Plpbp, Pnpla2, Popdc2, Ppp1r3c, Ppp2ca, Ppp4r3a, Prdx4, Prelid1, Prph, Psmb4, Pxmp4, Rab29, Rai14,
Ran, Rarres2, Rbp1, Reln, Retsat, RGD1561181, Rida, Rmnd5a, Rnase4, Rpl10, Rpl12, Rpl23, Rpl39, Rpl6, Rps15, RT1-Da, Rtl8a, Sar1b, Sars1, Scn4a, Sdhb, Sec22b, Selenop, Serp1, Serpina3c,
Serpina3m, Serpina3n, Serpind1, Serping1, Serpini2, Sert1, Shmt2, Slc10a1, Slc25a3, Slc27a2, Slc2a2, Slpi, Smad5, Smim14, Snx3, Sparc, Spon2, Srd5a1, Stat2, Stat3, Sult1e1, Sypl1, Tacr1, Tfam, Tgoln2,
Timm8a1, Tmem14c, Tmem205, Tmem53, Tnf, Tnfsf12, Tollip, Tpsb2, Trnt1, Tst, Tubb4b, Txnip, Tyrobp, Ube2b, Ube2j2, Ubl3, Use1, Usp2, Vdac2, Vdac3, Vkorc1, Vps51, Vrk3, Zfand6

Gene set: Ifosfamide-17 mg/kg in Saline-Rat-Liver-3d
